Organism: Homo sapiens
Source: Enrichr library Old CMAP
Set type: genes differentially expressed after treatment with a drug or compound
Resource: http://www.broadinstitute.org/cmap/

Up-regulated or higher (100):
A1CF ABCC6 ACTA2 ADAMTS7 ADARB1 APOBEC3G ATP2B2 ATP9A B4GALT1 BAZ1B BEGAIN BMP7 BTRC CA5B CA6 CABP2 CACNA1G CACNA2D2 CDO1 CFTR CILP CLTA CNMD COPZ2 CPSF1
CRYM CTNS CUL7 DCAF4 EDNRA EFR3B EHD1 EMC3 EXTL3 FAAH FCAR FEZ1 FOXA1 GDPD2 GLYR1 GMPR GPC1 HCN4 HLA-DPA1 HOXA4 HTR3A IL12A INO80B INSL4 JAK3
KIAA0513 KIF17 KPLCE LILRB3 LRRC41 MFSD6 MLANA MLXIPL MPP3 MTCP1 MX1 NEDD4L NOVA2 NUP88 NXPH4 OTUB2 OTULINL PATZ1 PCDHGA8 PCSK6 PID1 PKD1 POMT2 PPP1R26 PSD3
PSG11 PTPRF RAB11B RASGRP2 ROR2 SAFB SHMT1 SLC12A8 SLC13A3 SLC1A7 SMPD1 SOCS2 SP4 SRSF7 SSH3 STARD13 STEAP1 STX2 TEAD3 TMEM212 TULP2 VPS13B ZC3H13 ZER1 ZNF185

Down-regulated or lower (100):
- ABCB4 (ATP binding cassette subfamily B member 4)
- ADGRE1 (adhesion G protein-coupled receptor E1)
- ARMC6 (armadillo repeat containing 6)
- ARRB1 (arrestin beta 1)
- BAHD1 (bromo adjacent homology domain containing 1)
- BMP15 (bone morphogenetic protein 15)
- BPI (bactericidal permeability increasing protein)
- BTBD8 (BTB domain containing 8)
- CA5BP1 (carbonic anhydrase 5B pseudogene 1)
- CACNB3 (calcium voltage-gated channel auxiliary subunit beta 3)
- CCDC106 (coiled-coil domain containing 106)
- CD3D (CD3 delta subunit of T-cell receptor complex)
- CEND1 (cell cycle exit and neuronal differentiation 1)
- CHMP1A (charged multivesicular body protein 1A)
- CLIP2 (CAP-Gly domain containing linker protein 2)
- COL9A2 (collagen type IX alpha 2 chain)
- CPNE7 (copine 7)
- CSF1R (colony stimulating factor 1 receptor)
- CXXC4 (CXXC finger protein 4)
- CYP17A1 (cytochrome P450 family 17 subfamily A member 1)
- DCAF13 (DDB1 and CUL4 associated factor 13)
- DNAH17 (dynein axonemal heavy chain 17)
- DNAJA4 (DnaJ heat shock protein family (Hsp40) member A4)
- DNAJB2 (DnaJ heat shock protein family (Hsp40) member B2)
- DOC2A (double C2 domain alpha)
- EIF5A2 (eukaryotic translation initiation factor 5A2)
- ENTPD7 (ectonucleoside triphosphate diphosphohydrolase 7)
- ERI3 (ERI1 exoribonuclease family member 3)
- F13A1 (coagulation factor XIII A chain)
- FBP1 (fructose-bisphosphatase 1)
- FLJ21369
- FLVCR2 (FLVCR choline and putative heme transporter 2)
- FOSB (FosB proto-oncogene, AP-1 transcription factor subunit)
- FOXO4 (forkhead box O4)
- FUZ (fuzzy planar cell polarity protein)
- GATA6 (GATA binding protein 6)
- GJA9 (gap junction protein alpha 9)
- GPR27 (G protein-coupled receptor 27)
- GRIP2 (glutamate receptor interacting protein 2)
- H4C5 (H4 clustered histone 5)
- HIVEP3 (HIVEP zinc finger 3)
- HRH2 (histamine receptor H2)
- HYMAI (hydatidiform mole associated and imprinted)
- IGF2BP2 (insulin like growth factor 2 mRNA binding protein 2)
- IL12RB1 (interleukin 12 receptor subunit beta 1)
- INA (internexin neuronal intermediate filament protein alpha)
- IQSEC2 (IQ motif and Sec7 domain ArfGEF 2)
- IRF7 (interferon regulatory factor 7)
- KLF1 (KLF transcription factor 1)
- LOC100287590
- LRCH1 (leucine rich repeats and calponin homology domain containing 1)
- LTBP3 (latent transforming growth factor beta binding protein 3)
- LY6G6C (lymphocyte antigen 6 family member G6C)
- LYPLA2P1 (LYPLA2 pseudogene 1)
- MAGEF1 (MAGE family member F1)
- MAP3K14 (mitogen-activated protein kinase kinase kinase 14)
- MBOAT2 (membrane bound glycerophospholipid O-acyltransferase 2)
- MLPH (melanophilin)
- MRAS (muscle RAS oncogene homolog)
- MRPL28 (mitochondrial ribosomal protein L28)
- MRTFB (myocardin related transcription factor B)
- NCKAP1L (NCK associated protein 1 like)
- NDE1 (nudE neurodevelopment protein 1)
- NOCT (nocturnin)
- NOD2 (nucleotide binding oligomerization domain containing 2)
- NSUN3 (NOP2/Sun RNA methyltransferase 3)
- NTSR1 (neurotensin receptor 1)
- NXN (nucleoredoxin)
- OPA3 (outer mitochondrial membrane lipid metabolism regulator OPA3)
- P2RY6 (pyrimidinergic receptor P2Y6)
- PDE12 (phosphodiesterase 12)
- PITPNM1 (phosphatidylinositol transfer protein membrane associated 1)
- PLCD1 (phospholipase C delta 1)
- PNOC (prepronociceptin)
- PRDM1 (PR/SET domain 1)
- RAB13 (RAB13, member RAS oncogene family)
- REC8 (REC8 meiotic cohesin complex component)
- RELB (RELB proto-oncogene, NF-kB subunit)
- RHBDF2 (rhomboid 5 homolog 2)
- RRP9 (ribosomal RNA processing 9, U3 small nucleolar RNA binding protein)
- RSPH14 (radial spoke head 14 homolog)
- SARS2 (seryl-tRNA synthetase 2, mitochondrial)
- SCGB2A2 (secretoglobin family 2A member 2)
- SH3BGR (SH3 domain binding glutamate rich protein)
- SIL1 (SIL1 nucleotide exchange factor)
- SLC66A1 (solute carrier family 66 member 1)
- SLC7A2 (solute carrier family 7 member 2)
- SPATA2L (spermatogenesis associated 2 like)
- ST8SIA5 (ST8 alpha-N-acetyl-neuraminide alpha-2,8-sialyltransferase 5)
- TAS2R10 (taste 2 receptor member 10)
- TBC1D17 (TBC1 domain family member 17)
- TMEM120B (transmembrane protein 120B)
- TRANK1 (tetratricopeptide repeat and ankyrin repeat containing 1)
- UPB1 (beta-ureidopropionase 1)
- USP6NL (USP6 N-terminal like)
- YPEL1 (yippee like 1)
- ZNF137P (zinc finger protein 137, pseudogene)
- ZNF696 (zinc finger protein 696)
- ZNF76 (zinc finger protein 76)
- ZNF768 (zinc finger protein 768)

Gene set: colistin-2491
